AOC3
Homo sapiens, CM4AI KOLF21J CRISPRi Gene Perturbation Atlas, Harmonizome

Up-regulated genes (207):
P2RY13, FAM229A, CD58, SMIM41, HINT2, CDX1, SEL1L2, MAB21L3, ZC3H12D, ABCA2, ADGRD1, H4C14, SFTPD, GPR4, TP63, DBH, AANAT, C9orf152, OR2A14, PNMA6F, ABCA13, FSHR, OVOL3, EFCAB8, CLCN3,
SLC7A6, NKX3-1, HKDC1, CLEC12A, FGR, SYT5, SPDYE6, BTNL3, FASTKD4, LOX, CERS3, OOSP1, CLDN22, FIMP1, CAMP, RPL3L, SLFN12, STKLD1, CCDC198, SLC22A25, LGI1, GATA3, OR14J1, DNAAF1, DNAAF6,
HJV, FOXR1, NUDT18, C12orf42, PEAK3, ANGPTL8, GOLGA8H, IL40, AGXT2, FGF21, FAM90A11, HCRT, NLRP9, FYB1, TMPRSS7, PDE7B, RHEX, CASP7, VWA7, CFAP47, ERLN, MAGEB17, RGS4, BOLA2, TRIM10,
PURB, TGM7, MGP, UTS2B, CABCOCO1, GBA3, MMP2, PSKH2, TBX10, ROPN1B, FGF17, PKDREJ, TMEM82, SLC5A1, RNASE1, SPAM1, CD1D, TNFSF10, IL18R1, WASL, CYB5R1, DYNAP, ASAH2, ETV7, SYNE3,
WNT7B, CAPSL, VEGFD, ENTPD2, TRIM17, MYOT, SPEF1, CPO, C17orf114, SLC5A7, TEX55, ARL5C, C2orf78, GRP, CRYGB, MEIG1, ACOT1, PCED1B, BBS5, SUN3, IMPG1, NXPH3, TMEM225B, FCRLB, OPRK1,
FAM9B, CD93, ASPA, SQOR, MPDZ, FAM209B, LRCOL1, RNASEL, GXYLT2, BATF, IL20RA, CFAP157, TBX22, HIGD2B, DUSP6, RHCG, TLR1, FAM3D, ACTG2, PLCE1, DQX1, ENDOU, CLDN5, NPNT, TTC39B,
GAD1, CCDC88C, ZNG1C, LRRC46, HBA1, KLF4, MYLK2, PHF24, HAUS1, KCNT1, BHLHA15, CRTAM, KCNJ1, FCGR3B, NUDT3, LARP4, OVOL1, PLGLB1, APOBEC3G, C1orf202, SPDYC, ZBED6, FRG2C, FKBP2, FOXA2,
RAD54B, TBXA2R, FXYD2, CACNG6, ATP2B3, PCDHGA2, OR3A1, NFIX, ATOH1, CCDC13, PPME1, GNG10, BRD10, GLP2R, BTNL9, PAGE2B, P2RX3, LINS1, KCNA6, PCSK1N, IGIP, DMTN, TUSC2, KASH5, CYP26C1,
HP, ZCCHC10, NIM1K, GPR84, ALOX5AP, SPTBN5, IFITM10
